Organism: Homo sapiens
Source: DSigDB
Evidence: expression signature from Connectivity Map microarrays

Down in HL60 cells (8):
- COPA (coat protein complex I subunit alpha)
- ERLIN1 (ER lipid raft associated 1)
- HMGCS1 (3-hydroxy-3-methylglutaryl-CoA synthase 1)
- MCL1 (MCL1 apoptosis regulator, BCL2 family member)
- NSDHL (NAD(P) dependent 3-beta-hydroxysteroid dehydrogenase NSDHL)
- SNTB1 (syntrophin beta 1)
- SQLE (squalene epoxidase)
- TBC1D30 (TBC1 domain family member 30)

Up in HL60 cells (3):
- IL1B (interleukin 1 beta)
- MICAL2 (microtubule associated monooxygenase, calponin and LIM domain containing 2)
- PPP1R16B (protein phosphatase 1 regulatory subunit 16B)

Up in MCF7 cells (1):
ZNF652

Up in PC3 cells (1):
STC1

Compound: dydrogesterone
